# CASS4

Organism: Homo sapiens
Source: Enrichr library LINCS L1000 CRISPR KO Consensus Sigs
Set type: genes differentially expressed after knockdown, knockout, mutation or overexpression of the named gene
Resource: https://maayanlab.cloud/sigcom-lincs/#/Download

Up-regulated or higher (241):
C3 CAMK2N1 CXCL8 TNFAIP2 HTR2B CCNG2 NPIPB3 ELF1 ABCA8 SLC7A7 PKP2 RBP4 VAV3 VNN1 LARP6 TPPP3 GPX2 SCGB2A1 CA12 ALDH1A1 MFAP5 MT1G MUC5B AZGP1 DDIT3
ASRGL1 RESF1 S100A9 CAPN1 EPCAM VAT1 COL14A1 GPNMB THBS4 S100A11 COL16A1 CILP AREG SIRPA ITIH5 FMOD KLK6 OSR2 SLC7A11 RIPK2 SH3YL1 HGD COL15A1 IRF6 ARHGEF2
CHAC1 CYBA EIF3A SCGB1D2 MYRF MAP1LC3B MUC1 HTRA1 LYN SNAI2 THBS1 LCN2 SPINT2 HSPB8 TRANK1 SERINC5 HOMER3 STAR CYB5R2 HOXC6 EMP1 EFHD1 PELI1 SOX17 AMIGO2
IL1R1 TFPI2 STXBP2 TOX3 IFI27 TPD52 TRAPPC6A PLAAT4 SQSTM1 KRT23 TLR4 PLAAT3 NID2 NRP1 ANKRD11 CLDN8 LAMA2 APOD BIK NRCAM CALB1 PDGFRA SFRP4 MXRA5 KLK10
ISG15 HSPA1A IFI6 PLPP2 AEBP1 RRAGC MVP HERPUD1 STX3 MAP7 SPINT1 MMP7 DSP ATP6V0D1 NUDT9 CEBPB CA4 TGFA IPO13 MDK SCGB2A2 MGLL KLHL24 MT1F ZFPM2
DUSP5 MBOAT7 SLC31A2 DCN SPINK1 AHNAK SERPINA5 DGKA MT1H PDCD4 MYOF NT5E FXR1 BTG2 IER5 RAB25 MGP ANK2 PALMD FN1 LY75 NCALD PRKAR2B SAMD9 PDGFRL
FADS3 AKR1C2 SCPEP1 ARHGEF3 CRYAB BRD4 AKAP12 LEF1 AKR1C1 PERP HSPA6 RCBTB2 FGF9 PRSS3 CRISP3 PADI2 SERPINA1 DDX21 SFRP1 HSPA2 ZKSCAN1 PYCARD ISG20 RTCA TIPARP
MT1X VAMP8 HSPH1 UBE2L6 ESR1 EIF5A FAIM TPD52L1 SLC26A3 RRS1 FTH1 ATF3 PTK2B SAT1 GADD45A CLTB SLC38A1 AOC1 HSPB1 ATP8B1 MITF PDZK1IP1 SRPK2 ERBB4 POU2AF1
ADAP1 BTG1 BHLHE41 FILIP1L TUBB2A ANXA1 ZNF91 RRAGD S100P GUCA2A HMOX1 NUPR1 CTSD NAMPT GABRP CFD RASA4 CLDN7 INAVA KRT19 DEPTOR CLEC11A STK38 RHOBTB3 MYB
OAT G0S2 CLC RASAL1 FNDC3B GPRC5A STC2 SLC26A2 GCNT3 DOCK9 ESRP1 PPP1R15A GULP1 PEG3 CDKN1A HK2

Down-regulated or lower (246):
ABCE1, ACTB, ADAMTSL3, ADCY3, ADORA2B, AKR7A2, ALDOC, ALG8, AMD1, ANOS1, AQP3, AQP4, AURKA, B4GAT1, BAALC, BCHE, BIRC5, BMI1, BRIP1, CAPZB, CCNA2, CCNF, CD69, CDC7, CDCA4,
CDK1, CDKN3, CHEK2, CIT, CKB, COMMD10, COPS7A, COQ2, CPS1, CSPG5, DCK, DCPS, DCXR, DDX3Y, DEK, DEPDC1, DLGAP5, DPYSL3, DUT, EBP, EDNRB, EIF1AY, ENO1, ENO2, ESD,
FABP7, FANCL, FASTKD3, FBN2, FBXO11, FBXO5, FGFR3, FMO3, FOXF1, FOXG1, FRS2, FSTL1, GGA1, GGH, GINS1, GLO1, GNAS, GPC4, GPD1L, GSAP, GSTA1, GSTA4, GZMH, HAUS4, HDAC3,
HEY1, HLA-DPB1, HLF, HMGN1, HMGN2, HMMR, HOPX, HPF1, HSPA13, HYAL1, ICAM3, ID1, IFITM3, IMPA2, IMPDH2, ITGB3BP, KANK2, KCNK3, KCNN2, KDELR2, KDM5D, KIF11, KIF18A, KIF18B, KIF20A,
KIF4A, KRT13, KRT6A, L1TD1, LAGE3, LANCL1, LEPR, LEPROTL1, LIG1, MAGEA3, MAGEA6, MAT2A, MCM5, ME2, MPHOSPH9, MPI, MSMO1, MTRR, MXRA7, NEIL3, NES, NETO2, NME4, NMU, NNT,
NPR3, NR2F1, NREP, NT5DC2, NUCKS1, NUDT21, NUP85, NUSAP1, NXT2, OGFOD3, OLFM1, P4HA1, PAICS, PAN2, PCGF2, PCSK1, PCYOX1L, PFN1, PGAM1, PHB2, PHLPP1, PIP4K2B, PJA2, PLAC8, PLPBP,
POGLUT2, POLE2, POLR2D, POLR3G, PON1, PPAT, PRC1, PRDX2, PRDX4, PRF1, PRKCA, PRKD3, PRPS1, PSMB3, PSMD10, PTH2R, PTPRZ1, PTTG1, PXMP2, RCN2, RGS1, RHOA, RNASEH2A, RNF5, RPA2,
RPA3, RPN2, RPS4Y1, RPS5, RSAD1, RUNX3, S100A2, SACS, SCGB1A1, SCML1, SELENOP, SERBP1, SERPINB3, SERPINB4, SERPINB6, SERPINI1, SFTPA2, SFTPB, SFTPC, SFTPD, SHLD2, SHOX2, SKP1, SKP2, SLC25A11,
SLC25A15, SLC2A4RG, SLC37A4, SLC47A1, SLC6A8, SOX11, SPARC, SPCS3, SPRR1B, SPRY1, SRSF1, SSR4, SUB1, SUMO3, TAF9B, TBC1D16, TGFBI, THAP12, TIMM22, TK1, TMA16, TMEM14A, TMEM38B, TMEM45A, TMX1,
TNC, TOX, TPI1, TRAPPC4, TRIP13, TRMT5, TSPAN13, TTC3, TUBB, TYRP1, UAP1, UBL3, UNC119B, USP9Y, VBP1, VCAM1, VKORC1, VPS72, XPO7, YEATS4, ZDHHC4
